Prestwick-1103-7317
Homo sapiens, Harmonizome dataset CMAP Signatures of Differentially Expressed Genes for Small Molecules

Set type: small molecule perturbation
Association: gene-small molecule associations by differential expression of gene following small molecule perturbation
Measurement: gene expression by microarray

Increased expression (99):
- AKR1C2 (aldo-keto reductase family 1 member C2)
- AMBRA1 (autophagy and beclin 1 regulator 1)
- APLP2 (amyloid beta precursor like protein 2)
- ARAP1 (ArfGAP with RhoGAP domain, ankyrin repeat and PH domain 1)
- ATF6B (activating transcription factor 6 beta)
- ATP9A (ATPase phospholipid transporting 9A)
- BIRC3 (baculoviral IAP repeat containing 3)
- BTRC (beta-transducin repeat containing E3 ubiquitin protein ligase)
- CACNB3 (calcium voltage-gated channel auxiliary subunit beta 3)
- CASP2 (caspase 2)
- CD3D (CD3 delta subunit of T-cell receptor complex)
- CDADC1 (cytidine and dCMP deaminase domain containing 1)
- CFLAR (CASP8 and FADD like apoptosis regulator)
- CHM (CHM Rab escort protein)
- CHRNA4 (cholinergic receptor nicotinic alpha 4 subunit)
- COL1A1 (collagen type I alpha 1 chain)
- COL7A1 (collagen type VII alpha 1 chain)
- DRP2 (dystrophin related protein 2)
- ELOA2 (elongin A2)
- FAM174B (family with sequence similarity 174 member B)
- FAS (Fas cell surface death receptor)
- FLJ11292
- GAD1 (glutamate decarboxylase 1)
- GADD45B (growth arrest and DNA damage inducible beta)
- GNL3L (G protein nucleolar 3 like)
- GPSM3 (G protein signaling modulator 3)
- GRM8 (glutamate metabotropic receptor 8)
- GTF2I (general transcription factor IIi)
- HAMP (hepcidin antimicrobial peptide)
- HAUS5 (HAUS augmin like complex subunit 5)
- HOXD10 (homeobox D10)
- IFIH1 (interferon induced with helicase C domain 1)
- IGHG1 (immunoglobulin heavy constant gamma 1 (G1m marker))
- ITFG2 (integrin alpha FG-GAP repeat containing 2)
- ITGB5 (integrin subunit beta 5)
- KCTD13 (potassium channel tetramerization domain containing 13)
- KLF12 (KLF transcription factor 12)
- KMT5A (lysine methyltransferase 5A)
- KRAS (KRas proto-oncogene, GTPase)
- KYNU (kynureninase)
- LDB1 (LIM domain binding 1)
- LILRB2 (leukocyte immunoglobulin like receptor B2)
- LMO7 (LIM domain 7)
- LOC100287590
- LOC399491
- MAP7 (microtubule associated protein 7)
- MAPK14 (mitogen-activated protein kinase 14)
- MARS1 (methionyl-tRNA synthetase 1)
- MBL1P (mannose binding lectin 1, pseudogene)
- MED25 (mediator complex subunit 25)
- MLLT10 (MLLT10 histone lysine methyltransferase DOT1L cofactor)
- MTRF1L (mitochondrial translation release factor 1 like)
- MYO1F (myosin IF)
- NAB2 (NGFI-A binding protein 2)
- NFATC3 (nuclear factor of activated T cells 3)
- NFKBIL1 (NFKB inhibitor like 1)
- NINJ1 (ninjurin 1)
- NMT2 (N-myristoyltransferase 2)
- NR1H4 (nuclear receptor subfamily 1 group H member 4)
- OR2H2 (olfactory receptor family 2 subfamily H member 2)
- OSBP2 (oxysterol binding protein 2)
- PATJ (PATJ crumbs cell polarity complex component)
- PEX5 (peroxisomal biogenesis factor 5)
- PEX7 (peroxisomal biogenesis factor 7)
- PHF3 (PHD finger protein 3)
- PKP3 (plakophilin 3)
- PRF1 (perforin 1)
- PRSS8 (serine protease 8)
- PTPN11 (protein tyrosine phosphatase non-receptor type 11)
- RAB11FIP3 (RAB11 family interacting protein 3)
- RANBP1 (RAN binding protein 1)
- RAPGEF5 (Rap guanine nucleotide exchange factor 5)
- RARG (retinoic acid receptor gamma)
- RGS10 (regulator of G protein signaling 10)
- RGS5 (regulator of G protein signaling 5)
- RPL7 (ribosomal protein L7)
- RRP12 (ribosomal RNA processing 12 homolog)
- SARM1 (sterile alpha and TIR motif containing 1)
- SIX3 (SIX homeobox 3)
- SLC24A1 (solute carrier family 24 member 1)
- SLC48A1 (solute carrier family 48 member 1)
- SMURF1 (SMAD specific E3 ubiquitin protein ligase 1)
- SNAPC5 (small nuclear RNA activating complex polypeptide 5)
- SNCA (synuclein alpha)
- SP100 (SP100 nuclear body protein)
- SRRT (serrate, RNA effector molecule)
- SYNE1 (spectrin repeat containing nuclear envelope protein 1)
- TIAM1 (TIAM Rac1 associated GEF 1)
- TIMM8A (translocase of inner mitochondrial membrane 8A)
- TK2 (thymidine kinase 2)
- TPM2 (tropomyosin 2)
- TRIM3 (tripartite motif containing 3)
- TUSC3 (tumor suppressor candidate 3)
- WDR18 (WD repeat domain 18)
- WIPF1 (WAS/WASL interacting protein family member 1)
- ZBTB7A (zinc finger and BTB domain containing 7A)
- ZNF253 (zinc finger protein 253)
- ZNF280D (zinc finger protein 280D)
- ZNF85 (zinc finger protein 85)

Decreased expression (98):
ADCY6, AKR1B1, ALS2CL, ARHGEF16, ASB7, B4GALNT1, BEX1, BICRA, BOLA1, BTF3P12, CABYR, CBX8, CCDC85C, CCNJL, CCP110, CDC42EP1, CDON, CEP72, CHMP6, CIAO3, CLDN14, CORO1A, CORT, CST4, CTSF,
CYP17A1, CYP26B1, DDX31, DLK1, DNAL4, DRC9, EAF2, EDAR, EPN3, F3, FBXW7, FGD6, FHOD1, FUZ, GAREM1, GPATCH3, GPR3, GSTCD, H1-0, HIRA, HSD17B8, HSD3B2, HSPB8, IFIT3, IFT54,
IL15RA, JAK2, KCNJ2, KIFC3, KPTN, LPAR2, MAGEF1, ME3, MRNIP, MYH15, NCS1, NECAB3, PAIP2B, PARP3, PITPNM1, PPP2R3B, PRR14L, RNF125, RPP25, RSPH14, RWDD2A, SCD5, SCML2, SEC14L2, SELENOP,
SERTAD3, SLC25A10, SLC43A1, ST3GAL5, STAR, STARD3, SUZ12P1, TAGLN, TENM1, TMEM132A, TMEM183A, TMEM242, TRAF6, TRMT2A, USB1, USP19, USP27X, WDR37, XPA, XRCC3, ZBTB39, ZNF197, ZNF552
